Organism: Homo sapiens
Source: Enrichr library L1000 Kinase and GPCR Perturbations
Set type: genes differentially expressed after knockdown, knockout, mutation or overexpression of the named gene
Resource: https://clue.io/

Up-regulated or higher (300):
ABCC9, ACD, ACRV1, ACTR10, ADAMTS9, ADCYAP1, ALDH3B2, ANKRD34C, APOB, ARHGEF38, ARL2BP, ASNSD1, ATP2B3, ATP5F1C, BMP15, BORCS6, BRF2, C11ORF48, CACNA1F, CAD, CARD8, CCDC15, CCDC7, CCNI, CCNK,
CCT6A, CD101, CD4, CDX4, CEP295, CES1, CHAC1, CHD3, CLCN4, CLEC4E, CNOT4, CNTLN, COPZ1, CPSF1, CRACDL, CRISP1, CRISPLD2, CRYGD, CSF2RB, CTTN, CWC25, CXCL12, CYP2B6, DCAF17, DDB1,
DDHD2, DEFB1, DIAPH2-AS1, DLG3, DNAJA3, DSCC1, DYRK1A, E2F2, EEF1A1, EEF1AKMT3, EIF1, EIF3A, ELOA2, ENGASE, ERC1, ERCC2, ERCC6L, EXTL3, EYA3, FAIM, FAM224A, FAN1, FBXL15, FBXL18, FCN2,
FGF18, FGF8, FGFBP1, FLRT1, FN3K, FOXE3, FRY, FSCN2, GABRA3, GABRD, GABRG2, GPR27, GPR68, GPR87, GRIP1, GZMB, H4C4, HDAC3, HFE, HIKESHI, HLA-F-AS1, HMGCR, HNF4A, HNRNPUL1, HOXA5,
HRH4, HS3ST3B1, HSP90AA1, HSPB1, HTR2B, HTR7P1, IFNA16, IFT54, IL18R1, IL19, IL1RAPL2, IQSEC3, KCNA5, KCNB1, KCNH6, KCTD5, KHDRBS1, KIAA1654, KIF14, KRT12, KRT19P2, KRTAP2-4, KRTAP4-7, LCAT, LCOR,
LGI2, LILRA1, LINC00588, LMTK1, LOC100131298, LRPPRC, LSG1, MAP7D3, MARS1, MASP1, MC3R, MEAF6, MEX3D, MFAP1, MIOS, MORF4L1, MSL3, MSX1, MSX2, MTNR1A, MUTYH, MVD, MYCNOS, MYH4, MYO15A,
NAG18, NCLN, NEUROD2, NF1, NME8, NPAP1, NPDC1, NPHS2, NPY2R, NPY4R, NR2E3, NRAS, NRF1, NUP93, OCLM, OGA, ONECUT1, OR10C1, PABPN1, PACC1, PASK, PCDH11X, PCDHA2, PCDHGA11, PDC,
PDGFB, PFN2, PHKG2, PIK3R3, PKDREJ, PKNOX2, PLSCR4, PMCH, PMCHL1, PNN, POGLUT2, POT1, POU6F1, POU6F2, PPARD, PPWD1, PSMA3, PTTG2, QTRT1, RAB11FIP5, RAB9BP1, RAD17, RAD21L1, RAD51, RALGDS,
RARS2, RASL10A, RBM12, RBMS2, RGS7, RNF40, ROGDI, RPL13A, RPL19, RPL22, RPL23A, RPL32, RPL41, RPL5, RPL7, RPRM, RPS14, RPS18, RPS24, RPS6KA6, RXRA, SAMD4A, SCAI, SCAND2P, SCARB2,
SCN2A, SCN8A, SDR39U1, SEC31B, SEMA3C, SGCB, SH2D3C, SHMT2, SLC1A7, SLC25A22, SLC25A30, SLC25A31, SLC34A2, SLC5A7, SLTM, SMAD4, SMC1A, SMCP, SMIM8, SNRPA, SNX3, SPAM1, SPI1, SSX7, STAM2,
STX2, SYP, SYT5, TAAR3P, TACC1, TAS2R4, TAS2R8, TBR1, TBX1, TCF4, THTPA, TK2, TLL1, TLN1, TNFSF18, TOP2B, TP73, TPSG1, TRGV5, TRMT2B, TRPC1, TSHB, TSPAN9, TTLL1, TTLL5,
TUBA1B, TUBGCP4, TUT4, U2SURP, UBXN8, VAMP1, VEZT, VPS11, VPS13C, VPS50, VWF, WDR45B, WRNIP1, WTAP, XYLB, ZIC1, ZNF142, ZNF146, ZNF232, ZNF471, ZNF576, ZNF668, ZNF780B, ZNF81, ZNF839

Down-regulated or lower (300):
AANAT, ABCC6, ABHD18, ABHD6, ACADS, ACBD3, ACOT11, ACP2, AGBL2, AGFG1, AGO3, AKAP3, AKAP4, ALX3, APC2, AQP3, ARHGEF9, ARL4C, ARMH3, ASRGL1, ATP13A1, AZGP1P1, BAD, BAG2, BAZ2B,
BBOF1, BCAT2, BCHE, BCL2, BEST1, BIRC5, BMP8A, BMPR1A, BRD3OS, C11orf58, C1QTNF3, CACNA1E, CACTIN, CAPN11, CC2D1A, CCDC121, CCND1, CDC45, CDR2, CHIA, CHORDC1, CHRNE, CINP, CKAP5, CNNM1,
COG7, CORIN, CRY2, CRYZ, CYBRD1, CYTH1, DALRD3, DCAF10, DDO, DDX43, DDX52, DFFB, DHCR7, DLEC1, DNAAF8, DNAH7, DNAJB14, DOT1L, DR1, DRD2, DRD4, DSCAM, DTNB, DUSP6, EDAR,
EPB41L1, EPB41L5, ERP44, ESRRA, ESRRB, FAIM2, FAM182B, FAM186A, FAM3A, FANCC, FBXO24, FBXO34, FHL2, FKBP1B, FMNL1, FOXL1, FSCN3, FTCD, GATA1, GCC2, GFRA3, GHSR, GLB1, GMPS, GNA11,
GPR137, GRIA3, GRIK4, GUK1, H1-6, H2AC25, H2AC4, H2BC3, H2BC4, HHLA2, HNF4G, HOXB8, HRC, HTR7, IARS2, IDI1, IER3, IGHA1, IL36RN, INTS14, ITIH5, KDM1A, KIFBP, KIR3DL1, L2HGDH,
LENEP, LGALS8, LIMK2, LMAN2, LMOD1, LOC730101, LPCAT4, MAP2K1, MAPKBP1, MEAK7, MKRN3, MMP19, MRM3, MRPS14, MS4A2, MSR1, MTA2, MTSS2, MUSK, MYH15, MYL4, MYO7B, NDE1, NDP, NDUFV1,
NEB, NEO1, NGF, NIPAL3, NR2F6, NSUN7, NUBP2, OBSCN, ODF1, OPRL1, OR2F1, OR3A2, OXT, PANK3, PARM1, PCCA, PCDHA5, PCIF1, PER3, PEX7, PGAM1, PHACTR4, PHF3, PHKG1, PIGC,
PIGV, PKMYT1, PKNOX1, PLA2G3, PLA2R1, PLK1, PNMA2, POP1, POU3F4, PP14571, PPARA, PPFIBP2, PPP3CA, PPP4R4, PRAF2, PRCC, PRDM16, PROX1, PSEN1, PSMB2, PSPN, RAB27B, RAB3GAP2, RAB40AL, RALGAPA1,
RANBP10, RBFA, RBM34, REL, RER1, RFPL2, RGS13, RIPK2, RNF13, RNF170, RO60, RPL23, RPL3L, RPS6KA2, RRAS, RRBP1, RUNX2, RXFP3, RYBP, SAGE1, SAP30, SARDH, SAXO6, SCAMP3, SCAPER,
SCNN1D, SCRN3, SDC4, SEC14L4, SEMA4G, SEPHS1, SETMAR, SHH, SIGLEC9, SIM1, SIRT4, SLC13A1, SLC15A1, SLC22A1, SLC35F6, SLC49A3, SLC52A1, SLC9A7, SOCS3, SPACA1, SPACA9, SPAG11A, SRC, SRY, SSNA1,
ST20, STAG1, STX1A, SYDE1, SYMPK, SYNE1, SYNJ2, TAB2, TCEAL2, TCEAL9, TCTA, TEX10, THAP3, THOC1, TIGD6, TLX2, TNNI2, TP53AIP1, TPR, TRAIP, TRAK2, TSGA10, TSNAX, TSSK1B, TSSK2,
TTF1, TTI2, TUBA4B, TUFM, TULP1, UBTF, UFD1, UPF3A, USP2, UTP11, UTP25, WDR11, YPEL1, ZC3H11A, ZCCHC10, ZDHHC13, ZFHX4, ZKSCAN1, ZMYND10, ZNF205-AS1, ZNF292, ZNF3, ZNF480, ZNF611, ZNF652

Gene list: RIPK4 knockdown 96h HCC515
